KU-C104220
Homo sapiens, Enrichr library LINCS L1000 Chem Pert Consensus Sigs

Set type: genes differentially expressed after treatment with a drug or compound
Resource: https://maayanlab.cloud/sigcom-lincs/#/Download

Up-regulated or higher (241):
ABCB6, ACE2, ADA2, AGT, AKIRIN1, AKR1C3, ALCAM, ALDH5A1, ALPL, ANAPC15, ANOS1, AOC1, AP1M2, AQP3, ARMCX2, ASRGL1, ATP11B, ATP1B3, ATP6V1G1, AURKB, BCL11A, BCL2L14, BHLHE41, BMP2, BMP6,
BSPRY, CA2, CADM1, CBR3, CCDC86, CCN2, CCNO, CD1B, CD1E, CD27, CD93, CDS1, CDSN, CEP55, CEP57, CGA, CH25H, CIT, CLDN10, CNN2, COBLL1, COG2, COL18A1, COL4A2, COPS7A,
COTL1, CPE, CPSF6, CREB1, CRK, CRYBG1, CTSV, CTSZ, CYBA, CYP27B1, DEFB4A, DNAJB6, DPP4, DSC1, DSG1, DYRK4, E2F2, EIF5, EIF5B, ENDOG, ENOPH1, EPCAM, FAIM, FAM107A, FASN,
FBP1, FBXO21, FCER1A, FERMT1, FGFR3, FOLR1, FOXE1, FOXF1, FOXF2, FSD1, FZD5, GAL, GATM, GCH1, GCLM, GJA1, GNA11, GPX2, GRN, GSTA1, GSTT1, HERC5, HERC6, HEY1, HIGD1A,
HMGB3, HMGCS2, HMOX1, HNRNPAB, HNRNPD, HNRNPM, HNRNPU, ID1, ID3, IDO1, IFIT1, IL1R1, IL20RA, INSR, IRF8, ISG15, IVL, KCNJ15, KCNN3, KDM5D, KLK11, KLK7, KMT5A, KRT14, KRT2,
KRT5, KRT6A, LAMB3, LAMP3, LAP3, LCE2B, LRIF1, LRRC19, MAP2K6, MAP3K5, MAP7, MAPKAPK3, MDFIC, MMP3, MYCL, NDNF, NDUFA8, NEFH, NID1, NINJ2, NKX2-1, NKX3-1, NR4A2, NT5DC2, NTRK2,
NXN, OIP5, OTULINL, PAK1, PBX3, PCSK1N, PERP, PEX5, PIP, PITPNA, PLEKHA5, PLK1, PLPP2, PMCH, PPP1R13B, PRPF4, PRPS2, PRUNE2, PSMB7, PSMD5, PTPRZ1, PXMP2, QDPR, RAB4A, RASIP1,
RBM34, REEP1, RGCC, RPS6KA1, RRS1, RXYLT1, S100A2, S100A7, SAC3D1, SCGB2A1, SCNN1A, SEL1L3, SELE, SERPINA1, SERPINB5, SET, SFTPA2, SFTPC, SH3TC1, SIK1, SKA1, SLC17A3, SLC22A4, SLC27A2, SLC3A1,
SLC5A1, SLC7A11, SLC7A8, SMAP1, SORBS3, SOSTDC1, SPA17, SPAG16, SPATS2L, SPINK5, SPINT1, SPON1, SPRR1A, STXBP6, SUPT3H, SUV39H1, TENT5A, TIGAR, TKTL1, TM9SF3, TP63, TPGS2, TRIM14, TRIM29, TTC39A,
TUBB2A, TUBB3, TUBB4B, TXNDC9, TYRP1, UCP2, UVRAG, VCP, VDR, VWF, WDR1, WFDC1, WNK1, WWC1, ZNF165, ZNF589

Down-regulated or lower (245):
ABCA8, ACSS3, ADA, ADAMTS5, ADD3, ADGRG2, AKAP12, ALDH1A1, ALDH1A2, ALDH1A3, ANGPT1, ANPEP, AQP9, ARF3, ARHGAP12, ARHGAP29, ARL6IP5, B4GALT5, BCHE, BCL2A1, BEX1, BIRC7, BMI1, C3AR1, C5AR1,
CANT1, CAPN3, CCL2, CCL20, CD14, CD163, CD55, CDH2, CEACAM7, CFB, CFD, CFI, CHL1, CITED2, CLDN7, CNPY3, COL4A5, COL6A3, COX7A1, CP, CRISP3, CRNN, CSRP1, CSTA, CX3CR1,
CXCL12, CXCL5, CXCL8, DDIT4, DDR2, DEPP1, DIP2C, DKK1, DLC1, DLD, DMXL2, DNAJA3, DNAJB4, DNAJC12, DPYD, ECHDC2, EDN3, EFEMP1, EFHD1, EIF2AK1, ELANE, ELOVL2, EML3, EMP1, ENC1,
EREG, ERLIN1, ESR1, EYA2, F13A1, FAM3C, FCGR2A, FCGR2C, FGA, FGB, FGF1, FGG, FGL1, FN1, FPR1, GABRE, GFPT1, GINS1, GLRX, GLUL, GNLY, GP1BB, GPER1, GPR37, HAMP,
HBB, HBP1, HEATR1, HK1, ICAM2, IDI1, IFITM2, IFITM3, IGF2BP3, IGFBP1, IGLL1, IKZF1, IL1RAP, INSIG1, IRS2, ISLR, ITGAM, ITIH3, KCTD12, KMO, KRT15, KRT19, LDB2, LDOC1, LEPR,
LGALS1, LILRA2, LMO2, LPAR1, LYZ, MAB21L1, MAF, MAGED1, MCOLN1, MEIS1, MEOX2, MGP, MOXD1, MPHOSPH8, MSL1, MSMO1, MT1G, MT1M, MT1X, MT2A, MTMR6, MTUS1, MUC5B, N4BP2L2, NAMPT,
NIPSNAP2, NPIPB3, NPY, NRN1, NUDCD3, NUPR1, NYNRIN, OAT, OPN3, PAN2, PCDH9, PHF20, PHGDH, PIK3R1, PIM1, PKD1, PLAAT4, PLAT, PLOD1, PLOD2, PLSCR4, POLG2, POLR1D, PPBP, PPFIBP1,
PPP1R3C, PRAME, PRF1, PRSS3, PRUNE1, PTPRK, PTX3, PXDN, RAMP1, RARRES1, RBFOX2, RBP1, RGS16, RGS2, RGS4, RNF130, RTN3, S100A12, S100A14, S100A8, S100A9, S100P, SAMSN1, SAP30, SELENOP,
SERPINB2, SERPINB6, SERPING1, SFRP1, SLC11A1, SLC24A3, SLC35E2B, SNX11, SPON2, SRGN, STC2, STK39, STMN2, SULT1A1, SUN1, SVIL, TAX1BP1, TFPI, TFPI2, THBS1, THBS2, TIMP3, TLR4, TM7SF2, TNFSF10,
TNFSF4, TP53BP2, TPST2, TSC22D1, TSPAN13, TSPO, TUBA1A, TXNIP, USP15, UTP14A, VCAM1, VPS37B, VSIG4, WASF3, WASL, WSB1, XPNPEP1, YME1L1, ZEB2, ZNF12
